Organism: Homo sapiens
Source: Enrichr library LINCS L1000 Chem Pert Consensus Sigs
Set type: genes differentially expressed after treatment with a drug or compound
Resource: https://maayanlab.cloud/sigcom-lincs/#/Download

Up-regulated or higher (248):
APBA2, SLCO3A1, CRYAB, IFI44, SLC2A10, TM4SF1, PBX3, TENT5A, HBEGF, S100A10, ADARB1, PROM1, AGR2, S100A2, CDC25B, OLFM4, DEFB1, ADO, ALCAM, PELI1, CRABP1, ARHGAP26, SAT1, APOA2, KCTD14,
PDGFC, DNMBP, TPK1, CCNI, TAOK3, FOSL2, UCK2, KCNJ15, APLP2, IFIT1, HERC5, MAP2K6, SCN3A, TRIM29, OAS1, SH3GLB1, SAMHD1, VCL, CHFR, SCGB2A2, NTRK2, STMN4, ANK3, RNASET2, INAVA,
KRT19, AHR, TTC19, HK2, TRIM8, SERPINA1, ASRGL1, OAS3, DKK1, EMX2, SLC6A14, CCNB1, EMP1, GADD45B, PLAC8, MGP, SOX11, NOP56, PPIF, KRT15, DDX60, VPS35, MTHFD2, FST, MSLN,
KRT7, TBL1X, GPR183, ID3, PHIP, ZNF32, ADGRE5, OAS2, SLC39A4, HOMER1, CCN2, FMO2, RTN1, TACC2, AP1S2, IFI27, FOLR1, ANXA1, FZD2, MSN, NFIB, ADA2, NR4A2, ACTA2, PEG10,
SRPRA, CHEK1, IFIT3, GNAS, UBR7, CORO1C, ARHGEF2, HERC6, MX1, PRPF4, VCAN, CLCN4, DDIT4, AHCY, SCGB2A1, HS3ST1, IGFBP6, PCP4, ATF3, KLF2, ELF5, MFAP5, CDK5R1, TLR5, ATP5F1E,
GNE, MORF4L2, OXTR, PLA2G15, DUOX2, ARMCX3, PODXL, SMAD1, LAP3, LAMC2, TIMM22, ADGRG2, ID1, SYCP2, RGS4, IFI16, ZFP36L2, F2RL1, ST14, SHOX2, MCFD2, TYROBP, ZNF232, FBXL12, SIDT2,
ANXA5, OXCT1, KYNU, NAAA, LDOC1, IL1RN, TOMM20, TAGLN, MSANTD2, SLC35G2, MUC5AC, LY96, VWF, IFI44L, IFI6, KLF4, SPEN, DMBT1, JOSD1, CDKN1B, PLAUR, AFP, TMED5, POSTN, YBX1,
G3BP2, SCG5, CD300A, HMGN3, TNFSF13, GPX3, TSPAN8, MAN2A1, GSDME, LMNA, RNASE6, CD55, CNPY3, PUDP, DDX21, PSME4, PCBP4, IRAK3, PLCB4, PPT1, RELN, CST3, TG, CD93, ATP9A,
PLLP, PKIA, LPAR6, CX3CR1, GSS, CES1, EGR2, CEACAM5, GPX7, SLC7A11, LY6E, FCGBP, TXNDC15, IGFBP1, DUSP6, ZFPM2, GCNT3, GNG5, MX2, KRT5, UTP14A, NFKB2, NID1, SPHK1, MMP7,
ICAM2, PADI2, QKI, PHF20, TFF1, ARCN1, MGST2, GABRP, APOB, STS, METTL9, THAP11, ISG15, NUAK1, MUC5B, MUC16, NQO1, TF, AREG, ANXA11, TPO, SH3BP4, ANPEP

Down-regulated or lower (250):
SDC4, ICAM1, PRAME, PAX5, ARG1, SELE, TDO2, FHL2, VCAM1, CRIP2, PLA2G2A, CPA3, MMP8, MAP7, GUCY1A1, THBS1, DAAM2, SLC3A1, TRIM28, SLC6A8, SOD2, SLC7A8, CFH, CYB5A, PDE4B,
MS4A1, CCL19, PON3, FBLN5, TPST1, DLD, PCK1, GNG12, MMP9, CYB5R2, CA2, PALM, NDRG1, CD79B, MYB, SERPINB7, PFKM, CD34, BPI, DMPK, SERPINE2, EPHA3, BIRC3, IRF6, FXYD6,
CD83, MTA1, CYP2A6, CLPTM1, SLC1A1, ICA1, COX7B, CEACAM8, DEFA4, WNT5A, SCRG1, MS4A3, PTGS1, GNAI1, CXCL12, HS3ST3A1, PTPRZ1, FRZB, CD164, PCMTD2, CD72, SERPINA5, SDC3, TCL1B, SULF1,
ENPP2, FZD5, CXCL9, ATMIN, ACTL6A, WWTR1, SYNPO, PDAP1, SOCS1, CST6, PLSCR4, STX1A, PTGDS, SEC61G, NCK2, PSMD3, CHMP2A, PLAGL1, GRB7, TPSAB1, STK32B, DGKZ, IGFBP2, LTB, ESRP1,
GAREM1, PRSS21, HSPE1, HOPX, EZR, MREG, TCEAL9, SERPING1, CARHSP1, WFDC1, SCUBE2, TRAF5, NR2F2, PRMT1, ERG, P4HB, OSMR, NDUFB3, PTCH1, GCH1, TKTL1, TRAF1, GJB1, RETREG1, PIM1,
TSPAN13, G3BP1, TXNDC9, EZH2, GZMK, PRTN3, ACTB, AK4, BCL2A1, WASHC4, MKNK1, DCN, C7, BHMT2, NRIP1, MT1F, IFNG, PTK7, DAAM1, RNASE1, GMNN, NDUFA5, CAV1, PFKFB3, RNF167,
NELL2, FGFR3, CSRP2, MTMR4, RARRES2, TARP, PIK3CA, ELANE, KDELR1, MAN1A1, PLPP3, S100A12, GPM6B, CD81, CCL17, NAT1, CHODL, ABCC4, GPNMB, COX7A1, BSG, CST7, SERPINA3, TPSB2, USP12,
HSD11B1, RPA3, CLU, RGS2, TCF21, GSTA1, CD19, XCL1, UBE2S, TNNT1, CNN3, MPC2, ITM2C, CAV2, FBN2, CSF2RB, RAD23B, BICC1, MME, HILPDA, FADS3, SLC39A6, C1S, PLOD2, SLC2A5,
CPM, ELOVL5, KCTD3, FOXF1, C1R, ISOC2, CLC, RASGRP1, GATM, KCNS3, ACKR3, RAB13, IL32, SLC75A1, UBE2M, RGS13, GAL, CXCL1, TOX3, CHN1, LUM, HSPA2, CALD1, GZMA, ZDHHC11,
MPO, MPDU1, SPON1, CXCL13, DLK1, LTF, KLK2, SREBF1, ENPP4, HACD3, GC, PAK4, ATP10D, GYPC, TRH, ZNF395, PCLO, LSG1, TPD52L1, FASN, HMGCS2, PRG2, LGALS8, TRIB2, RBPMS

Gene set: SA-427137
